Set: PAPOLG
Organism: Homo sapiens
Source: Harmonizome dataset CM4AI KOLF21J CRISPRi Gene Perturbation Atlas
Set type: gene perturbation
Association: gene-gene perturbation associations by differential expression of gene A following perturbation of gene B
Measurement: gene expression by RNA-seq
poly(A) polymerase gamma. This gene encodes a member of the poly(A) polymerase family which catalyzes template-independent extension of the 3' end of a DNA/RNA strand. This enzyme shares 60% identity to the well characterized poly(A) polymerase II (PAPII) at the amino acid level. These two enzymes have similar organization of structural and functional domains. This enzyme is exclusively localized in the nucleus and exhibits both nonspecific and CPSF (cleavage and polyadenylation specificity factor)/AAUAAA-dependent polyadenylation activity. This gene is located on chromosome 2 in contrast to the PAPII gene, which is located on chromosome 14. [provided by RefSeq, Jul 2008] (NCBI Entrez Gene Database, 64895)

Increased expression (276):
MEIS2, SIX3, DLX5, ZNF575, LANCL3, C1QTNF9, NLRP10, ATP13A4, SLC38A3, KCNE1, COX7A1, C17orf78, PAX3, DRICH1, PAX6, CLCA2, ERVFRD-1, C11orf86, DQX1, THRSP, NXPH4, SPEGNB, CLCF1, SPX, SPATA31G1,
MYO1A, BMP5, GOLGA8K, SIX1, CPLANE2, HJV, SLC16A11, UNC5A, GPR151, AZGP1, ZNF503, TMEM176A, PCDHB3, TRIM10, KHNYN, SDR9C7, WDR87, PGAM4, IGFL3, IL22RA1, FABP1, IQCK, USP50, PSCA, APOBEC3H,
C8orf74, NMUR1, WNT8B, DIO1, ITGB1BP2, TMC2, AIPL1, RGPD4, GLRA3, CACNG1, PLCH2, CD300A, OLIG3, XCL1, SCNN1G, CA6, SERF1A, OR12D2, F7, KDM5C, FAM167A, COXFA4L2, ELFN2, OTOS, OTOF,
MGAM, RHCE, PKD2L1, RSPH4A, ZNF705D, OR13H1, PCDHGC4, LGSN, MYOCOS, CPHXL2, SPMAP1, SPMIP1, RNF228, RPS21-DT, NOTCH2NLB, H4C12, SERTM2, CFAP206, H2BC3, FLACC1, SPATA46, NPIPB8, GDF9, IL1R1, IRF8,
TMIE, KLHL33, RGS9BP, SLC22A10, NTRK2, PIGZ, COL20A1, CLEC12A, PARP3, SLC6A7, TEX101, CLEC3A, UTS2, TACR2, SBSN, ATP2B3, CLDN22, CCR9, ZNF579, CXCL16, CD48, HPR, CCR6, SLC5A9, POTEF,
RIBC1, MR1, TCEA3, RGS11, CCNI2, POF1B, RAD51AP2, GPR12, TMEM132E, CCL27, NACA2, EPX, SP100, POU3F2, AGR2, CALML6, PDCD1, VAX1, VAX2, UBQLNL, AQP8, LHX5, CER1, MLIP, EGR3,
SIDT1, PDCD1LG2, RPL7A, NT5C1A, VAV1, MUC15, MUC13, COX7B2, UGT2B17, WFDC6, CD53, FASTK, CTSS, CBX8, FAM209B, AGXT2, DLX6, MROH2A, PSMA8, TEX38, BTBD19, PLA2G2A, GRM6, OPALIN, CNR2,
GPRC5D, KRTAP13-4, PLA2G5, PSD2, CEACAM20, ETV3L, APOA5, NLRP13, PENK, NLRP8, ADCY4, ANGPTL3, FOXP3, LPO, KCNH4, CD180, FGF7, APOL6, SPAG6, SPAG8, PATE2, DEFB134, PLEKHG4, GLB1L2, FEZF1,
BICDL1, ALDH18A1, VGF, RNF11, LRRC38, NT5C1B, UQCC2, TENM4, H2BC13, NANOG, CDH17, RASGRP4, STXBP5L, MBD2, HDAC5, NETO2, PRRG3, RUNDC3A, ZNF502, COX6A1, SEPTIN10, C11orf65, QPCT, MAGEA4, FOXRED2,
MCRIP1, CYP2A13, EFCAB5, EHMT1, ATAD3B, SFXN4, INA, BCL2L12, ZFAND6, ERO1B, SEPTIN3, GGNBP2, HERC1, XPA, PRUNE1, MOB4, H3C6, GFPT1, ETFB, USHBP1, PPP1R18, CASP8, VIM, PDE7A, ATP6V0C,
RBM8A, POP1, AFMID, TBC1D17, ZNF57, FOXK1, NHLH2, RBM22, MORN4, ACVR2A, VPS51, NXT1, TSC2, NR3C1, ZNF587, NHERF1, DDX18, RALB, SS18L1, TBC1D16, OMA1, MCOLN2, BIVM, SLC19A3, NFKBIA,
GDAP1L1

Decreased expression (150):
- CACTIN (cactin, spliceosome C complex subunit)
- TM6SF1 (transmembrane 6 superfamily member 1)
- KCNAB1 (potassium voltage-gated channel subfamily A regulatory beta subunit 1)
- TNNI3K (TNNI3 interacting kinase)
- LRRC66 (leucine rich repeat containing 66)
- PCDHGB6 (protocadherin gamma subfamily B, 6)
- TTBK1 (tau tubulin kinase 1)
- RNASE1 (ribonuclease A family member 1, pancreatic)
- EVC2 (EvC ciliary complex subunit 2)
- SFTPD (surfactant protein D)
- SLC6A3 (solute carrier family 6 member 3)
- WBP2NL (WBP2 N-terminal like)
- SNX31 (sorting nexin 31)
- ZFP92 (ZFP92 zinc finger protein)
- SSTR5 (somatostatin receptor 5)
- NLRP12 (NLR family pyrin domain containing 12)
- C11orf16 (chromosome 11 open reading frame 16)
- BRINP3 (BMP/retinoic acid inducible neural specific 3)
- MROH6 (maestro heat like repeat family member 6)
- GNG8 (G protein subunit gamma 8)
- ETV7 (ETS variant transcription factor 7)
- PIH1D2 (PIH1 domain containing 2)
- GJA9 (gap junction protein alpha 9)
- FMO5 (flavin containing dimethylaniline monoxygenase 5)
- ENKUR (enkurin, TRPC channel interacting protein)
- FKBP6 (FKBP prolyl isomerase family member 6 (inactive))
- ERVV-2 (endogenous retrovirus group V member 2, envelope)
- OTOA (otoancorin)
- MGLL (monoglyceride lipase)
- MSX1 (msh homeobox 1)
- MYZAP (myocardial zonula adherens protein)
- ZNF99 (zinc finger protein 99)
- CFAP144 (cilia and flagella associated protein 144)
- CCNA1 (cyclin A1)
- TRNP1 (TMF1 regulated nuclear protein 1)
- PLAAT4 (phospholipase A and acyltransferase 4)
- CUL3 (cullin 3)
- CDKL4 (cyclin dependent kinase like 4)
- SERPINF2 (serpin family F member 2)
- SLC35G2 (solute carrier family 35 member G2)
- CAP1 (cyclase associated actin cytoskeleton regulatory protein 1)
- RHBDD3 (rhomboid domain containing 3)
- STK33 (serine/threonine kinase 33)
- TCEANC2 (transcription elongation factor A N-terminal and central domain containing 2)
- DHRS13 (dehydrogenase/reductase 13)
- RYR2 (ryanodine receptor 2)
- GPR171 (G protein-coupled receptor 171)
- IKBKG (inhibitor of nuclear factor kappa B kinase regulatory subunit gamma)
- METTL2A (methyltransferase 2A, tRNA N3-cytidine)
- BAG2 (BAG cochaperone 2)
- GORASP2 (golgi reassembly stacking protein 2)
- TGFB1 (transforming growth factor beta 1)
- DLGAP3 (DLG associated protein 3)
- ALKBH4 (alkB homolog 4, lysine demethylase)
- PM20D1 (peptidase M20 domain containing 1)
- RGPD1 (RANBP2 like and GRIP domain containing 1)
- TOR4A (torsin family 4 member A)
- UPK2 (uroplakin 2)
- LIMS2 (LIM zinc finger domain containing 2)
- GABRQ (gamma-aminobutyric acid type A receptor subunit theta)
- PTH2R (parathyroid hormone 2 receptor)
- HSPH1 (heat shock protein family H (Hsp110) member 1)
- ABHD18 (abhydrolase domain containing 18)
- DST (dystonin)
- NCAPH2 (non-SMC condensin II complex subunit H2)
- MC1R (melanocortin 1 receptor)
- ACTL6A (actin like 6A)
- ZBTB6 (zinc finger and BTB domain containing 6)
- GUCD1 (guanylyl cyclase domain containing 1)
- AUTS2 (activator of transcription and developmental regulator AUTS2)
- IRS1 (insulin receptor substrate 1)
- RHOU (ras homolog family member U)
- HTR1D (5-hydroxytryptamine receptor 1D)
- SDC1 (syndecan 1)
- ATP5F1B (ATP synthase F1 subunit beta)
- CDK18 (cyclin dependent kinase 18)
- KAZN (kazrin, periplakin interacting protein)
- IMPACT (impact RWD domain protein)
- PRICKLE2 (prickle planar cell polarity protein 2)
- PAPOLG (poly(A) polymerase gamma)
- STAG3 (STAG3 cohesin complex component)
- RAC2 (Rac family small GTPase 2)
- N4BP2L1 (NEDD4 binding protein 2 like 1)
- THSD7B (thrombospondin type 1 domain containing 7B)
- TASOR2 (transcription activation suppressor family member 2)
- ZNF594 (zinc finger protein 594)
- UROD (uroporphyrinogen decarboxylase)
- EBAG9 (estrogen receptor binding site associated antigen 9)
- DDAH1 (dimethylarginine dimethylaminohydrolase 1)
- SPAG9 (sperm associated antigen 9)
- CDK17 (cyclin dependent kinase 17)
- TNIK (TRAF2 and NCK interacting kinase)
- MEI4 (meiotic double-stranded break formation protein 4)
- C1orf167 (chromosome 1 open reading frame 167)
- TAC1 (tachykinin precursor 1)
- ARHGEF2 (Rho/Rac guanine nucleotide exchange factor 2)
- TCF24 (transcription factor 24)
- GLIS1 (GLIS family zinc finger 1)
- DNAJB12 (DnaJ heat shock protein family (Hsp40) member B12)
- MMGT1 (membrane magnesium transporter 1)
- RABGAP1 (RAB GTPase activating protein 1)
- RPS6KB2 (ribosomal protein S6 kinase B2)
- SOS2 (SOS Ras/Rho guanine nucleotide exchange factor 2)
- SERAC1 (serine active site containing 1)
- WHAMM (WASP homolog associated with actin, golgi membranes and microtubules)
- ARL2BP (ARF like GTPase 2 binding protein)
- GALNS (galactosamine (N-acetyl)-6-sulfatase)
- PCDH19 (protocadherin 19)
- PREX1 (phosphatidylinositol-3,4,5-trisphosphate dependent Rac exchange factor 1)
- GIGYF1 (GRB10 interacting GYF protein 1)
- HSP90AA1 (heat shock protein 90 alpha family class A member 1)
- CIB1 (calcium and integrin binding 1)
- CYP27A1 (cytochrome P450 family 27 subfamily A member 1)
- GSPT2 (G1 to S phase transition 2)
- VPS25 (vacuolar protein sorting 25 homolog)
- ZNF335 (zinc finger protein 335)
- CDH1 (cadherin 1)
- NBPF14 (NBPF member 14)
- ZNF823 (zinc finger protein 823)
- FAM181B (family with sequence similarity 181 member B)
- C10orf95 (chromosome 10 open reading frame 95)
- FBXL19 (F-box and leucine rich repeat protein 19)
- FANCC (FA complementation group C)
- ZNF646 (zinc finger protein 646)
- EEF2 (eukaryotic translation elongation factor 2)
- XRCC5 (X-ray repair cross complementing 5)
- NARS1 (asparaginyl-tRNA synthetase 1)
- KIAA0513 (KIAA0513)
- OSTM1 (osteoclastogenesis associated transmembrane protein 1)
- NDUFV2 (NADH:ubiquinone oxidoreductase core subunit V2)
- MRPS21 (mitochondrial ribosomal protein S21)
- COPG1 (coat protein complex I subunit gamma 1)
- PLXND1 (plexin D1)
- TPCN1 (two pore segment channel 1)
- CROCC (ciliary rootlet coiled-coil, rootletin)
- STOM (stomatin)
- RCOR3 (REST corepressor 3)
- CRPPA (CDP-L-ribitol pyrophosphorylase A)
- PCOLCE (procollagen C-endopeptidase enhancer)
- RASSF2 (Ras association domain family member 2)
- ZNF10 (zinc finger protein 10)
- POU6F1 (POU class 6 homeobox 1)
- SYT16 (synaptotagmin 16)
- CACNA2D3 (calcium voltage-gated channel auxiliary subunit alpha2delta 3)
- INTS1 (integrator complex subunit 1)
- DNLZ (DNL-type zinc finger)
- DEPDC1B (DEP domain containing 1B)
- SH3YL1 (SH3 and SYLF domain containing 1)
- KANSL1L (KAT8 regulatory NSL complex subunit 1 like)
- NCKAP5 (NCK associated protein 5)
